CPC006 LOVO 6H-menadione-10.0
Homo sapiens, Enrichr library LINCS L1000 Chem Pert

Set type: genes differentially expressed after treatment with a drug or compound
Resource: https://clue.io/

Up-regulated or higher (125):
- ABCA5 (ATP binding cassette subfamily A member 5)
- ABCA6 (ATP binding cassette subfamily A member 6)
- ABHD2 (abhydrolase domain containing 2, acylglycerol lipase)
- ACTG1 (actin gamma 1)
- ADH5 (alcohol dehydrogenase 5 (class III), chi polypeptide)
- ALDOB (aldolase, fructose-bisphosphate B)
- AMDHD2 (amidohydrolase domain containing 2)
- AMZ2 (archaelysin family metallopeptidase 2)
- ANK1 (ankyrin 1)
- AOX1 (aldehyde oxidase 1)
- AP1M2 (adaptor related protein complex 1 subunit mu 2)
- APBA1 (amyloid beta precursor protein binding family A member 1)
- APMAP (adipocyte plasma membrane associated protein)
- AQP1 (aquaporin 1 (Colton blood group))
- ARHGEF16 (Rho guanine nucleotide exchange factor 16)
- ARID5B (AT-rich interaction domain 5B)
- ATG9A (autophagy related 9A)
- ATP2C1 (ATPase secretory pathway Ca2+ transporting 1)
- ATP5F1D (ATP synthase F1 subunit delta)
- ATP6V1E1 (ATPase H+ transporting V1 subunit E1)
- BATF (basic leucine zipper ATF-like transcription factor)
- BBX (BBX high mobility group box domain containing)
- BCR (BCR activator of RhoGEF and GTPase)
- BNC2 (basonuclin zinc finger protein 2)
- BRD3OS (BRD3 opposite strand)
- BTN2A2 (butyrophilin subfamily 2 member A2)
- C6orf62 (chromosome 6 open reading frame 62)
- CALM1 (calmodulin 1)
- CALU (calumenin)
- CAPG (capping actin protein, gelsolin like)
- CAPZA2 (capping actin protein of muscle Z-line subunit alpha 2)
- CARMIL1 (capping protein regulator and myosin 1 linker 1)
- CASP1 (caspase 1)
- CAV2 (caveolin 2)
- CCDC25 (coiled-coil domain containing 25)
- CCHCR1 (coiled-coil alpha-helical rod protein 1)
- CD44 (CD44 molecule (IN blood group))
- CDC14B (cell division cycle 14B)
- CDC40 (cell division cycle 40)
- CDC45 (cell division cycle 45)
- CLN3 (CLN3 lysosomal/endosomal transmembrane protein, battenin)
- CMAS (cytidine monophosphate N-acetylneuraminic acid synthetase)
- COL1A1 (collagen type I alpha 1 chain)
- CRAT (carnitine O-acetyltransferase)
- CREB3L1 (cAMP responsive element binding protein 3 like 1)
- CREM (cAMP responsive element modulator)
- DDX18 (DEAD-box helicase 18)
- DDX31 (DEAD-box helicase 31)
- DERA (deoxyribose-phosphate aldolase)
- DICER1 (dicer 1, ribonuclease III)
- DNAI2 (dynein axonemal intermediate chain 2)
- DSG2 (desmoglein 2)
- DTNA (dystrobrevin alpha)
- EDEM3 (ER degradation enhancing alpha-mannosidase like protein 3)
- EHD3 (EH domain containing 3)
- EHMT1 (euchromatic histone lysine methyltransferase 1)
- ENDOU (endonuclease, poly(U) specific)
- ENPP1 (ectonucleotide pyrophosphatase/phosphodiesterase 1)
- FAM131B (family with sequence similarity 131 member B)
- FAM149B1 (family with sequence similarity 149 member B1)
- FAM153A (family with sequence similarity 153 member A)
- FEZ2 (fasciculation and elongation protein zeta 2)
- FNDC4 (fibronectin type III domain containing 4)
- GPC1 (glypican 1)
- GPC4 (glypican 4)
- HAVCR1 (hepatitis A virus cellular receptor 1)
- HEBP1 (heme binding protein 1)
- HLA-DRA (major histocompatibility complex, class II, DR alpha)
- HLF (HLF transcription factor, PAR bZIP family member)
- HLTF (helicase like transcription factor)
- HNRNPL (heterogeneous nuclear ribonucleoprotein L)
- HSP90B1 (heat shock protein 90 beta family member 1)
- HSPG2 (heparan sulfate proteoglycan 2)
- HSPH1 (heat shock protein family H (Hsp110) member 1)
- HTR5A (5-hydroxytryptamine receptor 5A)
- IFNA2 (interferon alpha 2)
- IGHM (immunoglobulin heavy constant mu)
- IGLL1 (immunoglobulin lambda like polypeptide 1)
- IL13RA1 (interleukin 13 receptor subunit alpha 1)
- IL17RC (interleukin 17 receptor C)
- INTS3 (integrator complex subunit 3)
- ITGA5 (integrin subunit alpha 5)
- ITGB2 (integrin subunit beta 2)
- ITGB3 (integrin subunit beta 3)
- ITGB3BP (integrin subunit beta 3 binding protein)
- JPT2 (Jupiter microtubule associated homolog 2)
- KATNA1 (katanin catalytic subunit A1)
- KIF5C (kinesin family member 5C)
- L1CAM (L1 cell adhesion molecule)
- LETM1 (leucine zipper and EF-hand containing transmembrane protein 1)
- LMO4 (LIM domain only 4)
- LRRC14 (leucine rich repeat containing 14)
- LYRM1 (LYR motif containing 1)
- MARS1 (methionyl-tRNA synthetase 1)
- MEAK7 (MTOR associated protein MEAK7)
- NALF1 (NALCN channel auxiliary factor 1)
- NOX4 (NADPH oxidase 4)
- NPAT (nuclear protein, coactivator of histone transcription)
- NR0B1 (nuclear receptor subfamily 0 group B member 1)
- NR0B2 (nuclear receptor subfamily 0 group B member 2)
- NR3C1 (nuclear receptor subfamily 3 group C member 1)
- OGT (O-linked N-acetylglucosamine (GlcNAc) transferase)
- PHGDH (phosphoglycerate dehydrogenase)
- PNMA2 (PNMA family member 2)
- POLD4 (DNA polymerase delta 4, accessory subunit)
- PPWD1 (peptidylprolyl isomerase domain and WD repeat containing 1)
- PSME4 (proteasome activator subunit 4)
- PTK2B (protein tyrosine kinase 2 beta)
- RAB11B (RAB11B, member RAS oncogene family)
- RAB11FIP2 (RAB11 family interacting protein 2)
- RAD51C (RAD51 paralog C)
- RGS9 (regulator of G protein signaling 9)
- SH3BP5 (SH3 domain binding protein 5)
- SMC1A (structural maintenance of chromosomes 1A)
- SOX11 (SRY-box transcription factor 11)
- SYNGR3 (synaptogyrin 3)
- TCERG1 (transcription elongation regulator 1)
- TCF3 (transcription factor 3)
- TMX1 (thioredoxin related transmembrane protein 1)
- UBQLN2 (ubiquilin 2)
- UMPS (uridine monophosphate synthetase)
- WASHC3 (WASH complex subunit 3)
- WASHC4 (WASH complex subunit 4)
- YTHDF2 (YTH N6-methyladenosine RNA binding protein F2)
- ZKSCAN5 (zinc finger with KRAB and SCAN domains 5)

Down-regulated or lower (73):
ABCG1, ABHD3, ACAT1, ACHE, ACOT7, ADAM3A, ADAMTS2, AHR, ASCL1, ASS1, ATP8B2, B4GALT1, C1QL1, C2CD5, CADM4, CALR, CAMK2B, CAPNS1, CAPRIN1, CASP7, CD47, CDC42BPA, CHKA, CNDP2, CNTN2,
COPB2, CRB1, CRYBB1, CTAG2, CYP1A1, DAXX, DDX3X, DDX46, DEGS1, DFFB, DLK2, DNAJB1, DNM1, DOT1L, EBP, EGFR, EIF3M, FAM222B, FBXO11, FEV, FHL1, FOXG1, GAB2, H2BC8, HMBS,
HTR3A, IFT81, KCNK7, KIFBP, LIG3, LSR, MAPKAPK2, MAPKBP1, MRPS2, NALF2, OXCT1, PTK2, SATB1, SBSPON, SPATA6, STAT5B, TJP1, TNFRSF4, ZRSR2, ZSCAN12, ZSCAN16, ZYX, ZZEF1
